Organism: Homo sapiens
Source: Harmonizome dataset CM4AI KOLF21J CRISPRi Gene Perturbation Atlas
Set type: gene perturbation
Association: gene-gene perturbation associations by differential expression of gene A following perturbation of gene B
Measurement: gene expression by RNA-seq

Increased expression (195):
FAM81B KCNJ9 TTL ARHGAP36 ASB12 ASB10 SSTR5 SFXN3 MYOM2 UCP1 GJB5 CELF3 PPBP CYP2E1 CX3CL1 CD163 CELA3B SSTR1 CCL5 TCAF2 ADGB MUC22 PTK6 PTGS1 OR2B11
SPAG6 STAP1 BOLA2 FAM161B MISP TMEM121 UBE2U GCKR TPSD1 DEFB124 MS4A14 KHDC3L SMIM5 KCNE4 IGFL4 SERPINA11 ZNF208 FAM220A TAF9B SMLR1 C20orf202 LY6K KHDC1L HTR3C DYNAP
PKD2L1 RD3 RTL9 VEGFD GNGT2 DDC PROP1 GPR33 RCVRN HTRA4 LTF TINAG MAP1LC3C PCDHA2 IL12RB1 ZNF99 MEP1A TSSK4 CHRND FBXL8 DSG1 AXDND1 ACE2 GDF7 PTCHD3
CDK5R2 PRR4 LSP1 APOBEC1 PDE1B H2BW2 HRG CYP26B1 TNR EDN3 OR56A4 MRLN CTSF MKRN3 FNDC8 PALMD MYH7B PHGR1 NAT2 ERVV-1 GPR150 TOPAZ1 RSPH10B2 BTNL2 PPP1R14D
PLA1A KCND3 ISL1 VWA7 C8G LYL1 SPEF1 EPHA3 FCRL4 BPIFB1 SPHKAP SCML4 CDH17 AGR2 TBC1D21 UAP1 ADRA1B TAS2R46 GPR17 NEUROD2 NEUROD1 SYT5 HEPN1 IRX4 PSD2
WFDC11 RASGRF1 ARHGAP20 PSMA8 TWIST1 CD80 POTEJ LY6G5C GPR146 NCR3 LST1 GPRC6A ETV3L TFDP2 NKAP DIPK2A CLCN1 SLC22A2 BAIAP3 LRIF1 MLH1 PJVK HAUS1 APOL6 RNF130
CD200 SOX10 THEM4 PACS1 MRPL24 ROR1 HDLBP TNPO3 UBE2Q2 IGIP PCDH19 TM2D1 MTM1 GUCA1A OTUB1 HGSNAT ANKRD17 MRS2 ZNF518A ZNF232 LRFN2 COX7A1 ZNF84 MAP2K7 CCDC141
STXBP1 KHDC1 PFKFB3 HEY1 USP16 MTFR2 UCK1 STX12 TEAD2 ZGPAT SATB1 GALT NLRC5 BEND3 SAMD14 H3C4 KIAA0513 ZNF83 DPY19L3 CKAP2L

Decreased expression (93):
CYP7B1, KIAA1586, BTAF1, TRMT2B, TRIT1, SNAP47, BZW1, RELT, C2CD2L, SAPCD1, LINC02798, TMEM236, ACAD8, CACTIN, PCDHA9, SH2D3C, GFAP, FAM216B, OLIG1, CRIP1, KIAA2012, RLN1, SPMIP9, ADAMTSL2, RPS21-DT,
HES5, MUC6, SMIM45, SMIM35, DUSP9, C9orf43, FOXN4, IMPG2, OR10AG1, TACR2, PCDHA3, PDE6A, MYL7, GAD1, TPI1, FCRLB, CPZ, ZFP92, AMER2, DKK2, DES, CAMK1G, MZB1, IRGM, RFX1,
SLC34A2, BCAP29, PGAP6, LHX8, ZNF446, KCNJ2, GFY, SNX7, CARMIL3, GABRA1, MEIOB, ACVR1C, NME1, EME1, ZNF892, CSRP2, DBNL, FAM199X, CDK2, POU5F1, CISD2, DEUP1, TTC4, PRIMA1, MARK2,
ESPN, F2R, RPRM, MAT1A, CNTN5, MMP19, ZNF608, CHST12, FREM2, CYP11A1, MTDH, LDB3, FRZB, LHX1, ZNF540, FNTB, DYNC1I2, JAK1

Gene set: ADO
2-aminoethanethiol (cysteamine) dioxygenase. Human thiol dioxygenases include cysteine dioxygenase (CDO; MIM 603943) and cysteamine (2-aminoethanethiol) dioxygenase (ADO; EC 1.13.11.19). CDO adds 2 oxygen atoms to free cysteine, whereas ADO adds 2 oxygen atoms to free cysteamine to form hypotaurine (Dominy et al., 2007 [PubMed 17581819]).[supplied by OMIM, Mar 2008] (NCBI Entrez Gene Database, 84890)
